Organism: Homo sapiens
Source: Enrichr library L1000 Kinase and GPCR Perturbations
Set type: genes differentially expressed after knockdown, knockout, mutation or overexpression of the named gene
Resource: https://clue.io/

Up-regulated or higher (300):
GAGE1, ADCY10, IFNA10, RPS12, TULP1, ZER1, ECE2, IL1B, IL5RA, GRIP1, MTMR8, SYP, HRH2, MAU2, CYP2U1, RPLP1, OAZ3, BRSK2, SNRK, PTPRB, GID4, LRRC37A4P, HIGD1B, MYOG, HDGFL3,
ANP32A-IT1, LILRA5, DCAF13, MAGIX, CYRIB, ITGB1, ZNF549, ERN1, NOVA2, ZZEF1, OTUD4, H2AC15, MVK, NTN3, SPATA6L, ZNF208, ZNF224, PVT1, UBXN7, POFUT2, ETFB, TECTA, LZTS1, GPR135, FGF12,
MTHFR, PHC3, TAOK2, PRX, POU2F1, ZNF154, NCR1, IGSF9B, RHO, ANKRD26, GHRHR, TPT1, BLTP1, LRAT, TBX2, EEF1AKMT2, B3GALT1, ADAMTS8, CNTNAP3B, RPL7A, RPL9, CREB1, TBL1Y, MLL4, VENTXP1,
ZNF343, RPE65, GTPBP1, CSF1, PXN, GPR63, GH2, SCAF4, SLC49A3, TACR2, MAGEC3, LINC01565, ZNF257, KRT19P2, ELL, SLC22A13, MYCT1, GP5, FAM224A, RPS10, NMRK2, KMT2A, KCNG1, RAB7A, ETV3,
MEF2D, EXD3, FAM215A, RPL37, LRIT1, IKZF1, SACK1E, DDR1-DT, RPL15, TP53AIP1, OPRD1, JAK3, HCRTR1, ZNF675, TRBC2, SQSTM1, FFAR3, DCAKD, KRT12, UNC13A, CABP2, KCNAB3, FAM20B, OPRK1, PCDHGA3,
ASMT, MTRF1L, ZNF771, RPS3, SSTR2, GOLGA8G, BTN2A3P, DLEC1, IMPG2, CRTC1, RAPGEF1, FLT1, MMP25, NKAIN1, APOL5, DHX34, MUSK, RIPK1, SUZ12P1, RRN3P1, SOX14, RS1, MAP2K5, PAXBP1, TBKBP1,
KLRA1P, MROH9, REPS1, PDC, TCL6, RPS4X, RPL35A, CROCCP3, RPL12, TEX41, NLGN3, TMC7, CCDC102B, ZNF335, HLA-DOA, PAK1, RPL30, DAB1, EPHA5, ASIP, RPS3A, F2RL3, ITFG2, DRD4, DOC2A,
MYO3A, MAPK8IP2, CCNJL, RBM26, RPS20, IGF2-AS, GNL3LP1, TEX15, RPS13, OTOF, RPS24, ATF7, PWAR5, DMWD, ST3GAL4, EPS15L1, GGA1, RCE1, LINC00474, GRM7, DPY19L1P1, KCNB2, NEU3, TCP10L3, HUNK,
SPRED2, ZNF589, CCDC82, KLF12, PRKCE, POGZ, RPS27A, ARHGAP44, ZMYM5, H4C1, TFDP3, LFNG, GSC2, CACNG2, RABEP1, PAX3, H2AC16, PRR14L, RPL5, NPBWR2, CSF3, BTRC, KANK3, IL17A, SLC14A2,
SLC25A30, OR2H2, ATXN2L, CHRNE, PPIA, BRD7P3, MLLT10, GALR1, NEUROG3, ROBO4, RASGRF1, POLR2J4, PCDHGC3, RASSF8, RAD52, LAMA1, SSTR3, PCDHB1, NEURL1, VPS50, AVPR2, KCNH1, VPS26C, ZBTB7B, H1-1,
EMX1, FAM182B, SCN2B, JPH2, PRLH, TNRC6B, SLC5A4, MYO9B, GNAT1, CRX, BCAT2, AKIRIN2-AS1, CRYBA2, PCDHGA1, HIF3A, CEP290, RPS27, PHKG1, SLC6A7, ZNF117, RPL18, EEF1G, LARGE1, SNTG2, MIR600HG,
HS3ST3B1, NPHP1, ROS1, KCNV1, SOCS3, OR7C1, LINC00260, ADCYAP1R1, ELK4, RPS16, AKAP5, RASA3, RGSL1, ZNF471, HYDIN, PLEKHH3, GBX1, TNFRSF4, FCN2, SCAND2P, CDC14A, SLC25A22, ZBP1, GPR25, PDGFB

Down-regulated or lower (300):
USP29, GOLGA5, NPY4R, ATOSB, KRTAP5-9, HTR3B, EPHA1, CBY1, KIAA0586, IDE, UBE2D2, CEND1, TXNRD3, PUS7L, SAMD14, EPOR, POU4F2, GTF2E1, KMT2D, USP22, WASHC3, KDM4D, PRRG2, CRY2, PROS1,
CDC23, NOS1AP, RNF14, WIPI2, KCNK13, ABRAXAS2, RFWD3, SLC11A2, AIRE, KLHL36, HTR1D, TSSK1B, WWOX, NUP214, ARHGEF10L, SEC14L5, OPA3, FADD, DHX35, NOL12, PSME3IP1, EFCAB11, MTOR, LRRC75B, PIGK,
SPR, ZNF550, ZNF446, PKNOX1, MYT1L, CLTB, TXNRD2, CCIN, ZSCAN5A, LOC100506571, SNTA1, HIP1R, KDM4A, ZNF3, RPS6KB2, INPP5J, CKAP5, ERCC8, PFDN1, CFAP46, EPB41L1, TK2, THAP1, VAMP7, ARL4D,
BMP3, MRM2, PAPOLG, NSL1, CATSPERZ, APOL2, KBTBD4, CACNA1I, CRYGB, CTIF, TSR3, NUP50, PPM1G, ITPK1, SLC19A4P, TAAR5, GAPDH, PINK1, COMMD9, TUFM, VAX2, EBNA1BP2, KIT, DLX6, IFT25,
THG1L, C22orf46P, ENOX2, SENP2, CACNG5, PPCS, GHR, ZNF280B, GPR45, ANXA7, EXOSC7, ZNF205-AS1, E2F1, XKR8, HARS2, THRA, PEX16, MNAT1, FLJ20712, SSTR4, BBIP1, CCDC134, PAOX, CNTFR, SAP30,
OPA1, TMED1, CA5B, ZHX3, MPL, TRMO, CTDP1, CENPS, TRAK1, DHRS7B, DCAF8, KANSL3, LRRC8E, TERF2IP, ONECUT1, SIL1, PSMB5, STX2, GLE1, IRGC, GNPDA1, GABARAPL3, VDAC3, GABRA4, COX4I1,
BCL9, IQCE, PRORP, ZNF839, FAM50B, NSUN7, GFER, BICDL1, H2AP, ULBP1, ID2B, ARHGAP11A, CTAGE1, FARP2, OXA1L, GCNT4, KCNA10, RNF170, PCDHA2, FBXO9, CMPK1, UBOX5, BORCS6, REM1, GLRX3,
MAP1LC3C, HDAC3, LOC440792, MAPK4, CAMK4, OPRL1, PSMD9, IL23A, FOXP3, NALF1, FAM13C, ZNF410, ATMIN, ADAMTSL4, SLC35F6, RNF220, SLC22A5, MYG1, YIF1B, NME1, CCL24, ZNF174, TMLHE, HCG9, CHMP4A,
TRAPPC12, CMKLR1, ARL2BP, PIN1P1, UBXN1, PKP4, NF2, RBFA, LIMD1, ANTXR1, CRYBB2P1, SMC2, NUBP1, SLC35C1, CPT2, ZCCHC14, CHRNA6, VTI1B, ARFGAP2, GUCA1B, SUPT16H, DECR1, R3HCC1, MKRN2, PFKFB4,
DNAH2, FKBP3, CROT, INCENP, MR1, IZUMO4, DOP1A, ACTR1A, CDC25C, SMIM2, PRAMEF12, DNAJC16, DHX58, PRCP, MFF, MAPK11, TMCO1, TIAM2, BRD8, HNF1A, MLH3, ZBTB1, PSG11, NRG1, CCS,
WDR25, LMAN2, PPP2R3C, CYLC1, NABP2, RMND5B, ARSB, OSGIN2, RNF8, ACTR1B, HFE, DDX19A, GCFC2, USP16, SNAPC5, DRICH1, MRPL16, COQ6, ABCD4, GDAP2, IKBKB, COMMD4, CBX8, HECW1, SLC66A3,
NUDT18, SRR, DRD2, FAM204A, DKKL1, DPF1, CLTA, LOC100287483, ATG13, APC2, RWDD2A, USP33, MLYCD, CNNM2, EVI5, RGS14, MCMBP, BCO1, PRKCA, HLCS, RBMS2, CCT6B, TLN2, NDUFB7, CLUHP3

Gene list: TAOK3 knockdown 96h HEPG2
